# Benproperine (phosphate)_HEC-1-A

Organism: Homo sapiens
Source: Harmonizome dataset Tahoe Therapeutics Tahoe 100M Perturbation Atlas
Set type: drug perturbation
Association: gene-drug perturbation associations by differential expression of gene following drug perturbation
Measurement: gene expression by RNA-seq

Benproperine (phosphate) perturbation in HEC-1-A cell line (Tahoe Therapeutics)

Increased expression (100):
ZBTB20, HSP90AA1, MT2A, ZFAND3, DLC1, RAD51B, LIMCH1, N4BP2L2, HMGA2, PTPN12, CBX3, IMMP2L, THSD4, TOP2A, MKI67, PSD3, BRIP1, HERC4, LPP, POTEF, EGFR, ASH1L, ERBIN, FHIT, NSRP1,
TAOK1, PALM2AKAP2, DCAF7, SPDYA, RHEX, SMYD3, PHLDB2, DEK, CDK13, ENO1, LAMA4, AGAP1, LRBA, COA1, MAML2, PPP1R9A, EHBP1, ITGB1, SUZ12, PTEN, FNIP1, CDK12, CTNND1, SEC14L1, RANBP17,
WWOX, EXOC4, BICD1, SEMA3C, HDAC9, AIG1, ERC1, RALGPS2, DIAPH3, DIAPH2, DOCK3, ZRANB3, TMEM14B, SETD5, MAPKAP1, EPB41L2, LINGO2, HNRNPU, SERBP1, ZFP36L1, WWP1, MAP4K5, RNF13, ARFGEF1, R3HDM1,
SRRM1, NF1, SH3KBP1, PURB, GPR75-ASB3, PDE4D, DOCK4, ANKIB1, ITGA6, AP1S3, CD2AP, THSD7A, MYO10, PA2G4, CCDC88A, YWHAB, TBC1D8, TMCC1, FOXJ3, SLC35F3, BPTF, PDHX, RABGAP1L, PPDPF, PCBP2

Decreased expression (100):
TPT1, GAPDH, ANXA2, APP, SMAD3, RPS8, NDRG1, LAMB3, ACTG1, GBE1, TNFRSF10B, MYH9, ITGA3, FHIP1A, SQSTM1, DCBLD2, HSP90B1, KLF6, RPLP1, RPL23, RACK1, EEF2, ACTN4, DDX5, RPL26,
RPL31, HSPA5, NR1D2, RPL12, TBL1XR1, PCSK5, RPL35A, SBF2, RTN4, GNAS, CTNNB1, RPS2, EIF1, FTH1, RPS5, PKM, DDIT4, EIF4A2, OGA, RPS6, HELZ, MYO1D, ARL6IP1, SNX9, NFKB1,
S100A6, RPL5, RPS12, RPS25, RPL37A, RPS16, AFDN, RPL9, SPTAN1, NAP1L1, KDM3A, GNB1, CELF2, RPS24, BRWD3, RPL13A, TAF1D, RPL27A, UBE2E2, WDR45B, OLA1, ZCCHC7, DENND4C, SFXN1, HMGB1,
VCL, KRT7, FBXL2, PAX8, TUBB, PPP2R5E, ARF1, POLR2A, RPL34, NCKAP1, ANKRD28, IGF2BP2, ERRFI1, RPL7A, DYNC1H1, MSI2, ERO1A, FLNA, MED13L, HLA-C, EEF1A1, CEP95, SLC25A36, S100A10, NME2
